Organism: Homo sapiens
Source: CM4AI KOLF21J CRISPRi Gene Perturbation Atlas, Harmonizome

Up-regulated genes (263):
AADACL4, ABCC2, ABCC9, ABCG5, ABI3, ACAN, ACKR2, ACP5, ACVRL1, ADAM29, ADAP2, ADCY9, ADH1A, ADH1B, AJM1, ALPK1, AMER2, AMN, ANGPT4, ANGPTL7, ANKRD11, ARHGAP25, ARPP19, ASB9, ATP5MJ,
ATP5PO, AURKC, AVPR1B, BCO1, BTC, BTNL3, C19orf84, C1QBP, C20orf96, C3, C7, CA4, CAPSL, CASKIN1, CASP14, CASP4, CATSPERZ, CCDC110, CCDC138, CCDC83, CDH19, CES3, CFAP100, CHRNB2, CIMAP1D,
CLDN5, CLEC4G, CNPY4, COG7, COL2A1, COMP, CORO6, CPA2, CSF1R, CST4, CSTL1, CSTPP1, CYP26A1, CYP27B1, CYP3A43, DAD1, DDX43, DEFB134, DHRS9, DMRTC2, DNAJC5B, DNAJC9, DQX1, DSTYK, EGFL7,
EGFLAM, EIF3M, ENDOG, ENPP6, ERICH6B, ETFDH, EYA4, F11, FAM228A, FAM90A1, FAM9B, FCER1G, FER1L6, FERRY3, FETUB, FNDC1, FOXS1, FPR2, FSTL5, FTH1, G6PC2, GATB, GCNT3, GFRA3, GJA4,
GNA15, GNG2, GOLGA8R, GPR150, H2BK1, H3-5, HES3, HLA-DRB1, HPX, HRC, HRH1, HRH4, HSD3B1, IFIT2, IFNL4, IL32, ILDR2, INPP4A, IZUMO4, KBTBD2, KCNK3, KLHL6, KRT80, LAMB3, LAYN,
LECT2, LGR5, LILRB3, LMOD2, LPO, LRRC3, LRRC66, LY6G6D, LY96, MAP2K5, MAP3K7CL, MAPK15, MBOAT7, MC4R, MCCC2, MCHR2, MCM3, MEIKIN, MIA, MICA, MOS, MRRF, MUC6, MYEF2, MYL10,
MYL5, MYO7B, MYOC, MYT1, NDRG1, NDUFA10, NEU4, NFE2, NLRC3, NLRC5, NLRP6, NR4A3, NRROS, OPRK1, OR2A42, OR2B6, OR52A5, OR52H1, ORM2, OVOL1, OVOL3, P4HA3, PACRGL, PADI1, PAPOLG,
PAX6, PCDHA1, PCDHGA9, PITRM1, PITX2, POLE4, POLI, POM121L2, PRICKLE4, PRODH, PRSS37, PRSS41, PSMD9, PSORS1C2, PTK6, PTPN22, RAB5C, REN, RESP18, RGPD5, RGS8, RNF112, RNF17, RPL23A, RPL37A,
RSPH10B2, RSPH4A, RTL5, RUFY3, S100A2, SACK1A, SCG2, SCNN1D, SERPINB2, SERTM2, SH2D6, SHE, SHOX, SLC15A5, SLC25A45, SLC2A7, SLC39A5, SLC4A8, SNTN, SORBS1, SP6, SPATA22, SPATA31H1, SPEGNB, SPINK6,
SPINK9, SPNS2, SPTB, ST6GALNAC1, ST8SIA1, STOML3, TAF9B, TBC1D3L, TEX36, TM6SF2, TMEM132E, TMEM161A, TMEM171, TMEM196, TMEM221, TMEM248, TMIGD2, TMX4, TNFSF15, TOGARAM2, TOMM20L, TREX2, TRPC5OS, TRPC6, TRPM1,
TXNDC8, TYROBP, UPK1B, VAX2, VIT, VPREB3, VPS13D, WNT8B, ZBTB5, ZCCHC8, ZNF441, ZNF575, ZNF835

Silenced gene: SFXN5
